Gene set: CRCGN009_HEPG2_24H:N06
Species: Homo sapiens
Database: Harmonizome dataset Carcinogenome Chemical Perturbation Carcinogenicity Signatures
Description: theophylline 1.26 um perturbation at 24 h in HEPG2 (Carcinogenome)
Set type: small molecule perturbation
Association: gene-small molecule perturbation associations by differential expression of gene following small molecule perturbation
Measurement: gene expression by L1000 assay

Increased expression (21):
- P4HTM (prolyl 4-hydroxylase, transmembrane)
- STK10 (serine/threonine kinase 10)
- IKBKE (inhibitor of nuclear factor kappa B kinase subunit epsilon)
- RPP38 (ribonuclease P/MRP subunit p38)
- AMDHD2 (amidohydrolase domain containing 2)
- RRS1 (regulator of ribosome synthesis 1)
- MAP4K1 (mitogen-activated protein kinase kinase kinase kinase 1)
- NUDT9 (nudix hydrolase 9)
- CXCR4 (C-X-C motif chemokine receptor 4)
- HDGFL3 (HDGF like 3)
- CIAO3 (cytosolic iron-sulfur assembly component 3)
- IKZF1 (IKAROS family zinc finger 1)
- ABCC5 (ATP binding cassette subfamily C member 5)
- EVL (Enah/Vasp-like)
- RPL39L (ribosomal protein L39 like)
- LCN2 (lipocalin 2)
- PMP22 (peripheral myelin protein 22)
- ZNF589 (zinc finger protein 589)
- RIPOR2 (RHO family interacting cell polarization regulator 2)
- LPAR2 (lysophosphatidic acid receptor 2)
- RXYLT1 (ribitol xylosyltransferase 1)

Decreased expression (24):
- LDHD (lactate dehydrogenase D)
- CCNB2 (cyclin B2)
- HACD3 (3-hydroxyacyl-CoA dehydratase 3)
- FGFR4 (fibroblast growth factor receptor 4)
- POLR2I (RNA polymerase II subunit I)
- PCNA (proliferating cell nuclear antigen)
- DNM1L (dynamin 1L)
- HERPUD1 (homocysteine inducible ER protein with ubiquitin like domain 1)
- OXA1L (OXA1L mitochondrial inner membrane insertase)
- CDC20 (cell division cycle 20)
- MAPK13 (mitogen-activated protein kinase 13)
- TP53BP2 (tumor protein p53 binding protein 2)
- NRIP1 (nuclear receptor interacting protein 1)
- TM9SF3 (transmembrane 9 superfamily member 3)
- VAT1 (vesicle amine transport 1)
- PCK2 (phosphoenolpyruvate carboxykinase 2, mitochondrial)
- SNX11 (sorting nexin 11)
- COX6B1 (cytochrome c oxidase subunit 6B1)
- AOC1 (amine oxidase copper containing 1)
- DHRS7 (dehydrogenase/reductase 7)
- RUVBL2 (RuvB like AAA ATPase 2)
- ACTR1A (actin related protein 1A)
- TLR4 (toll like receptor 4)
- ZMIZ1 (zinc finger MIZ-type containing 1)
